# Larotrectinib_NCI-H596

Organism: Homo sapiens
Source: Harmonizome dataset Tahoe Therapeutics Tahoe 100M Perturbation Atlas
Set type: drug perturbation
Association: gene-drug perturbation associations by differential expression of gene following drug perturbation
Measurement: gene expression by RNA-seq

Larotrectinib perturbation in NCI-H596 cell line (Tahoe Therapeutics)

Increased expression (100):
- LMTK2 (lemur tail kinase 2)
- NAMPT (nicotinamide phosphoribosyltransferase)
- EPS8 (EGFR pathway substrate 8, signaling adaptor)
- HSP90B1 (heat shock protein 90 beta family member 1)
- GAPDH (glyceraldehyde-3-phosphate dehydrogenase)
- VIM (vimentin)
- HSP90AB1 (heat shock protein 90 alpha family class B member 1)
- SERPINE1 (serpin family E member 1)
- NDRG1 (N-myc downstream regulated 1)
- ZC3HAV1 (zinc finger CCCH-type containing, antiviral 1)
- YWHAE (tyrosine 3-monooxygenase/tryptophan 5-monooxygenase activation protein epsilon)
- B2M (beta-2-microglobulin)
- RBMS3 (RNA binding motif single stranded interacting protein 3)
- SPOCK1 (SPARC (osteonectin), cwcv and kazal like domains proteoglycan 1)
- STK24 (serine/threonine kinase 24)
- SLC38A1 (solute carrier family 38 member 1)
- ZBTB20 (zinc finger and BTB domain containing 20)
- CANX (calnexin)
- ELOF1 (elongation factor 1)
- MED13L (mediator complex subunit 13L)
- ITGB1 (integrin subunit beta 1)
- PTMA (prothymosin alpha)
- RABGEF1 (RAB guanine nucleotide exchange factor 1)
- PGK1 (phosphoglycerate kinase 1)
- LUC7L3 (LUC7 like 3 pre-mRNA splicing factor)
- BAIAP2L1 (BAR/IMD domain containing adaptor protein 2 like 1)
- CRY1 (cryptochrome circadian regulator 1)
- PLOD2 (procollagen-lysine,2-oxoglutarate 5-dioxygenase 2)
- AKAP12 (A-kinase anchoring protein 12)
- FYN (FYN proto-oncogene, Src family tyrosine kinase)
- HSP90AA1 (heat shock protein 90 alpha family class A member 1)
- MBOAT2 (membrane bound glycerophospholipid O-acyltransferase 2)
- FRMD4A (FERM domain containing 4A)
- LSAMP (limbic system associated membrane protein)
- QKI (QKI, KH domain containing RNA binding)
- HNRNPC (heterogeneous nuclear ribonucleoprotein C)
- P4HA1 (prolyl 4-hydroxylase subunit alpha 1)
- RPS6 (ribosomal protein S6)
- DST (dystonin)
- JMJD1C (jumonji domain containing 1C)
- ERRFI1 (ERBB receptor feedback inhibitor 1)
- ARPC1B (actin related protein 2/3 complex subunit 1B)
- FBXO11 (F-box protein 11)
- PLCB1 (phospholipase C beta 1)
- GLS2 (glutaminase 2)
- RLF (RLF zinc finger)
- IGFBP3 (insulin like growth factor binding protein 3)
- PDE4D (phosphodiesterase 4D)
- GBE1 (1,4-alpha-glucan branching enzyme 1)
- RIOK3 (RIO kinase 3)
- ANXA2 (annexin A2)
- RHOBTB3 (Rho related BTB domain containing 3)
- PICALM (phosphatidylinositol binding clathrin assembly protein)
- RALY (RALY heterogeneous nuclear ribonucleoprotein)
- AFDN (afadin, adherens junction formation factor)
- TPT1 (tumor protein, translationally-controlled 1)
- HIPK2 (homeodomain interacting protein kinase 2)
- NCOR1 (nuclear receptor corepressor 1)
- ANKHD1 (ankyrin repeat and KH domain containing 1)
- PCCA (propionyl-CoA carboxylase subunit alpha)
- RPL23 (ribosomal protein L23)
- IGF2 (insulin like growth factor 2)
- HSPD1 (heat shock protein family D (Hsp60) member 1)
- AKAP13 (A-kinase anchoring protein 13)
- CDH13 (cadherin 13)
- ERO1A (endoplasmic reticulum oxidoreductase 1 alpha)
- MMAB (metabolism of cobalamin associated B)
- NFAT5 (nuclear factor of activated T cells 5)
- RBM39 (RNA binding motif protein 39)
- RBM33 (RNA binding motif protein 33)
- CCNK (cyclin K)
- MED13 (mediator complex subunit 13)
- ZEB1 (zinc finger E-box binding homeobox 1)
- PRKN (parkin RBR E3 ubiquitin protein ligase)
- PRKG1 (protein kinase cGMP-dependent 1)
- NALF1 (NALCN channel auxiliary factor 1)
- TRA2A (transformer 2 alpha homolog)
- SFTPA2 (surfactant protein A2)
- DENND4A (DENN domain containing 4A)
- RPL31 (ribosomal protein L31)
- RORA (RAR related orphan receptor A)
- TMSB10 (thymosin beta 10)
- FAM13B (family with sequence similarity 13 member B)
- ERC1 (ELKS/RAB6-interacting/CAST family member 1)
- STAG2 (STAG2 cohesin complex component)
- GPC6 (glypican 6)
- RPLP1 (ribosomal protein lateral stalk subunit P1)
- GOLIM4 (golgi integral membrane protein 4)
- RAP1B (RAP1B, member of RAS oncogene family)
- DCBLD2 (discoidin, CUB and LCCL domain containing 2)
- RTN4 (reticulon 4)
- NR4A1 (nuclear receptor subfamily 4 group A member 1)
- CERT1 (ceramide transporter 1)
- KANSL1 (KAT8 regulatory NSL complex subunit 1)
- SMURF1 (SMAD specific E3 ubiquitin protein ligase 1)
- KMT2E (lysine methyltransferase 2E (inactive))
- MYO10 (myosin X)
- KTN1 (kinectin 1)
- SH3KBP1 (SH3 domain containing kinase binding protein 1)
- NPM1 (nucleophosmin 1)

Decreased expression (91):
- PDE10A (phosphodiesterase 10A)
- ROBO2 (roundabout guidance receptor 2)
- AGAP1 (ArfGAP with GTPase domain, ankyrin repeat and PH domain 1)
- PHLDB2 (pleckstrin homology like domain family B member 2)
- CD55 (CD55 molecule (Cromer blood group))
- EFNA5 (ephrin A5)
- DOCK4 (dedicator of cytokinesis 4)
- TBC1D8 (TBC1 domain family member 8)
- ITCH (itchy E3 ubiquitin protein ligase)
- RBPJ (recombination signal binding protein for immunoglobulin kappa J region)
- EXT1 (exostosin glycosyltransferase 1)
- TNS3 (tensin 3)
- PKM (pyruvate kinase M1/2)
- TBC1D5 (TBC1 domain family member 5)
- ALCAM (activated leukocyte cell adhesion molecule)
- VCL (vinculin)
- FNDC3A (fibronectin type III domain containing 3A)
- ITGA2 (integrin subunit alpha 2)
- PRRC2C (proline rich coiled-coil 2C)
- PDLIM5 (PDZ and LIM domain 5)
- IQGAP1 (IQ motif containing GTPase activating protein 1)
- LMO7 (LIM domain 7)
- ZNF292 (zinc finger protein 292)
- FN1 (fibronectin 1)
- MYCBP2 (MYC binding protein 2)
- USP34 (ubiquitin specific peptidase 34)
- SLTM (SAFB like transcription modulator)
- TPM4 (tropomyosin 4)
- IMMP2L (inner mitochondrial membrane peptidase subunit 2)
- TRIO (trio Rho guanine nucleotide exchange factor)
- GCC2 (GRIP and coiled-coil domain containing 2)
- ACTG1 (actin gamma 1)
- NBAS (NBAS subunit of NRZ tethering complex)
- TAX1BP1 (Tax1 binding protein 1)
- BRIP1 (BRCA1 interacting DNA helicase 1)
- GOLGA4 (golgin A4)
- PITPNC1 (phosphatidylinositol transfer protein cytoplasmic 1)
- SMYD3 (SET and MYND domain containing 3)
- EEF2 (eukaryotic translation elongation factor 2)
- STC1 (stanniocalcin 1)
- FLNB (filamin B)
- MAML3 (mastermind like transcriptional coactivator 3)
- RPL35A (ribosomal protein L35a)
- BIRC6 (baculoviral IAP repeat containing 6)
- RPS19 (ribosomal protein S19)
- RICTOR (RPTOR independent companion of MTOR complex 2)
- PSD3 (pleckstrin and Sec7 domain containing 3)
- HSPA5 (heat shock protein family A (Hsp70) member 5)
- EPB41L2 (erythrocyte membrane protein band 4.1 like 2)
- RASAL2 (RAS protein activator like 2)
- DOCK5 (dedicator of cytokinesis 5)
- TRIP12 (thyroid hormone receptor interactor 12)
- ANKRD11 (ankyrin repeat domain 11)
- FNDC3B (fibronectin type III domain containing 3B)
- ASPH (aspartate beta-hydroxylase)
- PLEKHA5 (pleckstrin homology domain containing A5)
- ARID1B (AT-rich interaction domain 1B)
- MYO1E (myosin IE)
- PUM2 (pumilio RNA binding family member 2)
- SPAG9 (sperm associated antigen 9)
- VMP1 (vacuole membrane protein 1)
- CD44 (CD44 molecule (IN blood group))
- ANKRD12 (ankyrin repeat domain 12)
- MYOF (myoferlin)
- SGIP1 (SH3GL interacting endocytic adaptor 1)
- JAK1 (Janus kinase 1)
- ZFAND3 (zinc finger AN1-type containing 3)
- RPS8 (ribosomal protein S8)
- RAD51B (RAD51 paralog B)
- ZSWIM6 (zinc finger SWIM-type containing 6)
- PTPRM (protein tyrosine phosphatase receptor type M)
- ERC2 (ELKS/RAB6-interacting/CAST family member 2)
- KLF5 (KLF transcription factor 5)
- AP1S3 (adaptor related protein complex 1 subunit sigma 3)
- INTS6 (integrator complex subunit 6)
- EGFR (epidermal growth factor receptor)
- AGO2 (argonaute RISC catalytic component 2)
- MACF1 (microtubule actin crosslinking factor 1)
- SYAP1 (synapse associated protein 1)
- PABPC1 (poly(A) binding protein cytoplasmic 1)
- P4HB (prolyl 4-hydroxylase subunit beta)
- KIF5B (kinesin family member 5B)
- IGF2BP2 (insulin like growth factor 2 mRNA binding protein 2)
- FNIP1 (folliculin interacting protein 1)
- RCOR1 (REST corepressor 1)
- CDC42BPA (CDC42 binding protein kinase alpha)
- PTK2 (protein tyrosine kinase 2)
- MKLN1 (muskelin 1)
- RNF213 (ring finger protein 213)
- DSCAM (DS cell adhesion molecule)
- MAP4K4 (mitogen-activated protein kinase kinase kinase kinase 4)
